CPC006 SW948 6H-osi-906-10.0
Homo sapiens, Enrichr library LINCS L1000 Chem Pert

Set type: genes differentially expressed after treatment with a drug or compound
Resource: https://clue.io/

Up-regulated or higher (57):
- ARHGEF3 (Rho guanine nucleotide exchange factor 3)
- BET1 (Bet1 golgi vesicular membrane trafficking protein)
- CA3 (carbonic anhydrase 3)
- CAPRIN1 (cell cycle associated protein 1)
- CCKAR (cholecystokinin A receptor)
- CYP1A2 (cytochrome P450 family 1 subfamily A member 2)
- DBI (diazepam binding inhibitor, acyl-CoA binding protein)
- DDX4 (DEAD-box helicase 4)
- DENR (density regulated re-initiation and release factor)
- DYNC1LI2 (dynein cytoplasmic 1 light intermediate chain 2)
- EPS8 (EGFR pathway substrate 8, signaling adaptor)
- FERMT2 (FERM domain containing kindlin 2)
- GNG5 (G protein subunit gamma 5)
- GREM1 (gremlin 1, DAN family BMP antagonist)
- HACL2 (2-hydroxyacyl-CoA lyase 2)
- HTR5A (5-hydroxytryptamine receptor 5A)
- IGF1R (insulin like growth factor 1 receptor)
- IMPG1 (interphotoreceptor matrix proteoglycan 1)
- INF2 (inverted formin 2)
- ITCH (itchy E3 ubiquitin protein ligase)
- ITGA8 (integrin subunit alpha 8)
- ITIH3 (inter-alpha-trypsin inhibitor heavy chain 3)
- KAZALD1 (Kazal type serine peptidase inhibitor domain 1)
- KBTBD11 (kelch repeat and BTB domain containing 11)
- KCNJ12 (potassium inwardly rectifying channel subfamily J member 12)
- KDM4A (lysine demethylase 4A)
- KRT31 (keratin 31)
- LAMP2 (lysosome associated membrane protein 2)
- LY75 (lymphocyte antigen 75)
- MPP3 (MAGUK p55 scaffold protein 3)
- MYO10 (myosin X)
- NASP (nuclear autoantigenic sperm protein)
- NPBWR2 (neuropeptides B and W receptor 2)
- NR0B2 (nuclear receptor subfamily 0 group B member 2)
- OR10J1 (olfactory receptor family 10 subfamily J member 1)
- ORC1 (origin recognition complex subunit 1)
- OSBPL7 (oxysterol binding protein like 7)
- PATJ (PATJ crumbs cell polarity complex component)
- PDE4DIP (phosphodiesterase 4D interacting protein)
- PEX1 (peroxisomal biogenesis factor 1)
- PGAM1 (phosphoglycerate mutase 1)
- PMP22 (peripheral myelin protein 22)
- PPFIBP2 (PPFIB scaffold protein 2)
- PPIA (peptidylprolyl isomerase A)
- PPP6R1 (protein phosphatase 6 regulatory subunit 1)
- PRAMEF11 (PRAME family member 11)
- PRKG1 (protein kinase cGMP-dependent 1)
- PWP1 (PWP1 homolog, endonuclein)
- RACGAP1 (Rac GTPase activating protein 1)
- SERPINA6 (serpin family A member 6)
- SPDL1 (spindle apparatus coiled-coil protein 1)
- SYNRG (synergin gamma)
- TALDO1 (transaldolase 1)
- TANC2 (tetratricopeptide repeat, ankyrin repeat and coiled-coil containing 2)
- TAPBPL (TAP binding protein like)
- TDRD3 (tudor domain containing 3)
- ULK2 (unc-51 like autophagy activating kinase 2)

Down-regulated or lower (50):
AAK1, ACSL5, ACTC1, ADGRB3, AHNAK, AKR1C1, ALDH18A1, ANK2, ANKRD36BP2, AQP1, ARFRP1, ARID1A, ASAP3, ATP6V1D, BATF, BBX, BCAN, BMP1, C6orf62, CD7, CEBPE, CHI3L1, CMPK1, COBLL1, CPNE3,
DLEC1, DLGAP1, DSG2, EED, EIF1B, ERBB3, ETHE1, ETV6, FASTK, GDI2, GP2, GRAMD1C, GRID2, HEMK1, HFE, HLA-B, HOXA11, HTR3B, IGFBP1, IGFBP2, PDIA6, PLXND1, RPL39L, SKIC2, TNIP1
